# PRMT2

Organism: Homo sapiens
Source: Harmonizome dataset CM4AI KOLF21J CRISPRi Gene Perturbation Atlas
Set type: gene perturbation
Association: gene-gene perturbation associations by differential expression of gene A following perturbation of gene B
Measurement: gene expression by RNA-seq

protein arginine methyltransferase 2.  (NCBI Entrez Gene Database, 3275)

Increased expression (231):
PCDHA3, MAP3K7CL, UCN, XAF1, CELF3, TEX13B, PCDHB6, HES7, UNC13C, KRT23, TBX15, SLC6A1, SLC6A7, RASL10A, ACTL10, LIPC, SPDYE6, FAM153A, SLC22A16, GUCA1C, SRL, TMPRSS11D, HRH4, INHBA, MYBPC3,
DUSP10, LRRC10B, TMEM217, RAB24, CRH, DPPA3, LRRIQ4, PNOC, CRYGA, GRIN2C, GALR2, MGARP, GNAT3, PTGER3, MTTP, PAX6, ARHGAP36, SULT1A2, MUSK, SSTR5, TNFSF10, SHCBP1L, ARSF, TPSD1, ITIH6,
GGT5, ZC3H11C, GBP1, ADGRG3, SIM1, SPI1, DUSP9, TMIGD1, TMPRSS4, IQCF1, ADRB1, IGSF22, NFIX, IRAG2, STING1, WASH8P, FAM246C, LOC124902436, PEAK3, ARMH2, CCDC190, PLAAT2, HTD2, STYXL2, PNMA8B,
TREX2, TTR, SAA4, PLB1, BARX2, CPAMD8, C1QTNF9, ESR1, RNF113B, IL6, TMCO2, SCN10A, SAA1, ALG10B, CAPN8, LY6K, C15orf62, PRDM7, CSAG3, SDR16C5, PRG4, ZNF683, LRRC73, TARM1, OOSP1,
OR8D1, OR6J1, SATL1, ALOXE3, KCNN4, VWA7, TEKT2, DHH, KISS1, TIPE2, KLK14, KLK11, ZNF843, LMOD2, ENTPD2, ENTPD8, ANKRD65, TBC1D10C, SCT, OAZ3, FBP2, GLT1D1, TPSB2, APOC2, POU2AF1,
TBXA2R, DMRTA2, GOLGA6A, PRR35, PLA2G2A, KCNA1, MEIS2, C10orf105, NPY2R, TTC24, TEX29, FCER1G, RIIAD1, MSMB, SERPINB4, POU4F3, NAT2, TPPP2, AGAP2, CRHBP, TP63, OTOP3, LHX4, CLEC4A, AKR7A3,
LGALS14, NKX6-1, CRTAM, FAM149A, PDCD1, IL12A, TMPRSS12, NFE2, IRX4, TBC1D28, IFI16, C5AR2, NUTM2B, MT1M, C5orf46, KCNK10, CLCA1, TEX36, TRPM5, IFITM10, PTPN7, ZMYND12, GPR78, APLNR, NR4A3,
EDN1, NPIPB15, MROH7, ZP2, ZNF471, PCDHGA12, CTNNA1, GPR50, ZNF540, RHCG, ULK1, FAAH, ADAMTS18, PHOSPHO2, AKAP19, HUNK, ABCD4, COL5A1, PRKCE, BEGAIN, DCAF11, ARHGEF26, ZNF439, TP53TG5, TRIP13,
MYO3B, GCNT1, BTBD9, MAP6, OVGP1, ASB12, SUPV3L1, MDGA1, PRNP, PGAP6, RASGRP4, HPSE2, SDHAF2, PRMT3, CDC42BPA, MAZ, HESX1, NEFL, ZNF709, FKTN, ZNF225, PLSCR4, HRK, DCTD, MTMR12,
KCNMB4, ZNF101, BACH1, ATXN1, RC3H1, FAM241A

Decreased expression (115):
- ICAM4 (intercellular adhesion molecule 4 (Landsteiner-Wiener blood group))
- IQCJ (IQ motif containing J)
- NBPF9 (NBPF member 9)
- PCDHB3 (protocadherin beta 3)
- DES (desmin)
- SLC26A4 (solute carrier family 26 member 4)
- MS4A4E (membrane spanning 4-domains A4E)
- ANKRD42-DT (ANKRD42 divergent transcript)
- NAIF1 (nuclear apoptosis inducing factor 1)
- SLC35D3 (solute carrier family 35 member D3)
- MSC (musculin)
- CHL1 (cell adhesion molecule L1 like)
- CD36 (CD36 molecule (CD36 blood group))
- DNAJB7 (DnaJ heat shock protein family (Hsp40) member B7)
- ALLC (allantoicase)
- ATAD3C (ATPase family AAA domain containing 3C)
- ITGB1BP2 (integrin subunit beta 1 binding protein 2)
- RERGL (RERG like)
- CORO6 (coronin 6)
- ITLN2 (intelectin 2)
- TMIGD3 (transmembrane and immunoglobulin domain containing 3)
- GAB3 (GRB2 associated binding protein 3)
- CLDN34 (claudin 34)
- DNAAF8 (dynein axonemal assembly factor 8)
- PROC (protein C, inactivator of coagulation factors Va and VIIIa)
- EOLA1 (endothelium and lymphocyte associated ASCH domain 1)
- PFN4 (profilin family member 4)
- BBS5 (Bardet-Biedl syndrome 5)
- LRRC36 (leucine rich repeat containing 36)
- PAQR9 (progestin and adipoQ receptor family member 9)
- KLK4 (kallikrein related peptidase 4)
- LDLRAD2 (low density lipoprotein receptor class A domain containing 2)
- C2CD4D (C2 calcium dependent domain containing 4D)
- PCDHB10 (protocadherin beta 10)
- SNX31 (sorting nexin 31)
- PRMT2 (protein arginine methyltransferase 2)
- PCDHA1 (protocadherin alpha 1)
- CNTNAP4 (contactin associated protein family member 4)
- ADAP1 (ArfGAP with dual PH domains 1)
- NT5E (5'-nucleotidase ecto)
- KDM5B (lysine demethylase 5B)
- TVP23A (trans-golgi network vesicle protein 23 homolog A)
- UCHL5 (ubiquitin C-terminal hydrolase L5)
- TCEAL8 (transcription elongation factor A like 8)
- FRMD4A (FERM domain containing 4A)
- PAXBP1 (PAX3 and PAX7 binding protein 1)
- BANF1 (barrier to autointegration nuclear assembly factor 1)
- PTGES3 (prostaglandin E synthase 3)
- CDCA7 (cell division cycle associated 7)
- NTF3 (neurotrophin 3)
- CAP1 (cyclase associated actin cytoskeleton regulatory protein 1)
- USP48 (ubiquitin specific peptidase 48)
- LAMA5 (laminin subunit alpha 5)
- PIK3R5 (phosphoinositide-3-kinase regulatory subunit 5)
- USP49 (ubiquitin specific peptidase 49)
- MCOLN3 (mucolipin TRP cation channel 3)
- BEAN1 (brain expressed associated with NEDD4 1)
- CFAP221 (cilia and flagella associated protein 221)
- OTOA (otoancorin)
- UBE2V1 (ubiquitin conjugating enzyme E2 V1)
- NLN (neurolysin)
- DNAAF11 (dynein axonemal assembly factor 11)
- KIFC1 (kinesin family member C1)
- TRIM9 (tripartite motif containing 9)
- FNIP1 (folliculin interacting protein 1)
- HTRA3 (HtrA serine peptidase 3)
- RGPD5 (RANBP2 like and GRIP domain containing 5)
- PLEKHD1 (pleckstrin homology and coiled-coil domain containing D1)
- GLIPR1 (GLI pathogenesis related 1)
- PCDHB16 (protocadherin beta 16)
- ENGASE (endo-beta-N-acetylglucosaminidase)
- RBM26 (RNA binding motif protein 26)
- HMGN1 (high mobility group nucleosome binding domain 1)
- GNA14 (G protein subunit alpha 14)
- POLDIP2 (DNA polymerase delta interacting protein 2)
- AGTPBP1 (ATP/GTP binding carboxypeptidase 1)
- MAF1 (MAF1 negative regulator of RNA polymerase III)
- ZNF254 (zinc finger protein 254)
- SNN (stannin)
- GAL3ST4 (galactose-3-O-sulfotransferase 4)
- SNAPC3 (small nuclear RNA activating complex polypeptide 3)
- HNMT (histamine N-methyltransferase)
- PLIN2 (perilipin 2)
- EHBP1 (EH domain binding protein 1)
- PRORP (protein only RNase P catalytic subunit)
- SAAL1 (serum amyloid A like 1)
- WDR83 (WD repeat domain 83)
- PSRC1 (proline and serine rich coiled-coil 1)
- CCDC200 (coiled-coil domain containing 200)
- LIG4 (DNA ligase 4)
- TMEM14B (transmembrane protein 14B)
- IRAG1 (inositol 1,4,5-triphosphate receptor associated 1)
- EXOSC6 (exosome component 6)
- USP40 (ubiquitin specific peptidase 40)
- ANXA9 (annexin A9)
- TJP2 (tight junction protein 2)
- TAF10 (TATA-box binding protein associated factor 10)
- ZNF750 (zinc finger protein 750)
- DOC2B (double C2 domain beta)
- MUTYH (mutY DNA glycosylase)
- PARD3 (par-3 family cell polarity regulator)
- MLST8 (MTOR associated protein MLST8)
- ANKRD13B (ankyrin repeat domain 13B)
- FKBP3 (FKBP prolyl isomerase 3)
- SH3GL3 (SH3 domain containing GRB2 like 3, endophilin A3)
- CHEK2 (checkpoint kinase 2)
- CR1 (complement C3b/C4b receptor 1 (Knops blood group))
- SBNO2 (strawberry notch homolog 2)
- AMY2B (amylase alpha 2B)
- PAQR3 (progestin and adipoQ receptor family member 3)
- SLC22A31 (solute carrier family 22 member 31)
- HMGB1 (high mobility group box 1)
- LIMK2 (LIM domain kinase 2)
- INTS8 (integrator complex subunit 8)
- KCNK12 (potassium two pore domain channel subfamily K member 12)
